Organism: Mus musculus
Source: Enrichr library Aging Perturbations from GEO
Set type: genes differentially expressed between older and younger samples
Resource: http://www.ncbi.nlm.nih.gov/geo/

Up-regulated or higher (317):
130004C03, 2510017J16Rik, 2610027H17Rik, 2810043O03Rik, 2810455B08Rik, 2900005J15Rik, 2900011L18Rik, 2900012M01Rik, 2900022M07Rik, 2900072G11Rik, 2900092N22Rik, 3100002H09Rik, 3110080E11Rik, 3222401L13Rik, 4432414F05Rik, 4632427E13Rik, 4633401B06Rik, 4833428M15Rik, 4933411D12Rik, 4933438K21Rik, 5031426D15Rik, 5330406M23Rik, 5330423I11Rik, 5330428N10Rik, 5830407P18Rik,
5830443J22Rik, 5830474E16Rik, 5930436O19Rik, 6030451C04Rik, 6330415B21Rik, 6330417A16Rik, 6330436F06RIK, 6330510M09Rik, 6430537I21Rik, 6720462K09Rik, 6720477C19Rik, 6820431F20Rik, 8030445P17Rik, 9130002K18Rik, 9130022E09, 9230108I15Rik, 9330177L23RIK, 9430037O13Rik, 9530057J20Rik, 9530059O14Rik, 9630021D06RIK, 9930031P18Rik, A230058F20Rik, A230103L15Rik, A430081F14RIK,
A430108E01RIK, A530053G22Rik, A530079E22Rik, A630057N01Rik, A730073F16RIK, A830010M09Rik, A830091E24, A930004J17Rik, A930013F10Rik, A930035E12RIK, AA409368, Abca1, Abca8a, Abcc4, Abi3bp, AL023051, Amy1, Anln, Arglu1, Arrdc2, Aspa, Aspg, Atosa, AU015603, AU018740,
AU019559, AU020206, AU021025, AW495222, AW555355, B430203I24Rik, B930025B16Rik, B930068K11Rik, BB211804, Birc2, Bltp2, C030004M13Rik, C030005K15Rik, C130015C19, C130057M05Rik, C230011H18Rik, C230037E05RIK, C3ar1, C430003N24Rik, C4b, C77673, C80258, Ca14, Ca9, Camk2a,
Ccl3, Ccl6, Ccnk, Cd14, Cd52, Cd68, Cd74, Cdk17, Cep83os, Chdh, Chia1, Clec7a, Cntn5, Col16a1, Cpm, Crybg3, Ctse, Cxcl13, Cybb, Cygb, Cyp2d22, D11Ertd717e, D11Ertd80e, D130051D11Rik, D14Ertd725e,
D19Ertd409e, D1Ertd564e, D2Ertd612e, D330040H18Rik, D530037H12Rik, D5Buc30e, D5Ertd798e, D5Wsu152e, D630038D15Rik, D9Ertd306e, Dact2, Ddx6, Dep1, Dhdh, Dlg4, Dnajb14, Dpm3, Dpp10, Dsp, E030016H06Rik, Efemp1, Erbin, Esco1, Fbxo32, Ftx,
Fyb1, Gbp2, Gbp3, Gfap, Gimap8, Gm10796, Gm13238, Gm15527, GM17456, Gm19313, Gm19439, GM19773, GM20021, GM20120, Gm2590, Gm5089, Gpr158, Gpx6, Guf1, Gvin1, H2-Aa, H2-Eb1, H2-Q7, Hapln2, Hcar2,
Ifi44, Ifit1, Ifit3, Ifitm3, Igfbp5, Iigp1, Irak3, Irf7, Irf8, Isg15, Itgax, Itgb2, Kcnb1, Kcnh5, Lgals3, Lgals3bp, Lgi4, Lilrb4a, LOC100503146, LOC100505087, LOC552873, LOC552902, LOC552904, LOC552906, LOC553089,
Lpxn, Lrp6, Lyz1, Lyz2, Mageb16, Map7, Marf1, Mcub, Mei1, MGC7817, Mid1, Mir124-2hg, Mme, Mpeg1, Nbeal1, Neat1, Npas2, Npy2r, Nupr1, Oasl2, Obscn, Onecut2, Oprd1, Ovgp1, P2ry6,
Padi2, Pcdhb21, Pcdhb7, Pcdhb8, Pcolce2, Pdcd5-ps, Pde8a, Pisd, Pisd-ps1, Pisd-ps3, Plce1, Plekha2, Plekhb1, Plin3, Pls1, Popdc3, Ppef2, Prox1, Prr35, Ptprc, Ptprt, Ptprv, Pmp22, Pygl, Rasgrp3,
Rbm39, Rgs9, Rnf207, Robo2, Rspo1, Rspo4, S100a10, S100a4, S100a6, Samd9l, Sbspon, Scn1a, Sdc4, Sec14l5, Serpina1b, Serpinb1a, Serpinb1b, Sesn3, Spp1, Sh3rf2, SIGLEC5, Slc11a1, Slc12a2, Slc14a1, Slc44a2,
Slc4a11, Slc5a7, Slc6a1, Smg1, Snhg11, Xdh, Sox8, Speer8-ps1, Sptbn1, Srgap1, Srp54b, Srrm2, Ssbp2, Sspn, Sv2c, Syt10, Tenm2, Tgtp1, Tnnt2, Trps1, Ttc39b, Tubb2a-ps2, Tyrobp, Uggt2, Ugt1a10,
Unc13c, Upb1, Usp18, Vim, Vwa7, Vwf, Was, Wnk1, Xaf1, Xlr4c, Xrn1, Zbed6, Zcchc24, Zcchc7, Zfp458, Zfp600, Zfp626

Down-regulated or lower (283):
1110032F04Rik, 3300002P09Rik, 4921509J17Rik, 4930595D18Rik, 4932441J04Rik, Grp, 9130024F11Rik, 9330109K16Rik, 9430087N24Rik, A330001L22Rik, Aars1, Abra, Abtb3, Adcy8, Adgra1, Adra2a, AI256396, Ak5, Alas2, Apold1, Arhgdig, Asgr1, AW046457, AW551984, B3galt2,
Baiap3, Bambi, Basp1, BC022687, BC048546, BC068157, Bdnf, Bhlhe22, Btg2, C1ql3, Ca10, Ca4, Ca8, Cacna1g, Cadps2, Calb2, Camk1, Cartpt, Casp7, Cbln1, Cbln2, Cbln3, Cbln4, Cckbr, Ccn1,
Ccn2, Cd24a, Cd38, Cdr1os, Cfap90, Cidea, Cnih3, Colec12, Cpap, Cplx3, Cpne9, Crh, Crhbp, Dbpht2, Dipk2a, Dlk1, Dlx1, Dlx1as, Dlx2, Dnajb3, Dner, Dok5, Dpysl3, Dusp1, Dusp6,
Dyrk3, Efcab9, Efhd2, Efr3a, Egr2, Egr4, Elavl4, En2, Epha3, Epha6, Epop, Fabp7, Fezf2, Fgf21, Fgfbp3, Fhod3, Fos, Fxyd6, Fxyd7, Fzd1, Gabra5, Gabra6, Galnt9, Gatd1, Gem,
Glra2, Gm15867, Gm17396, GM19550, Gm2769, Gng2, Gpr101, Gpx8, Grin3a, Gsto1, H2ac23, H3c14, H3c15, H3c3, H4c2, Hba-a2, Hbb-b1, Hbb-b2, Hivep1, Hs3st2, Hs3st5, Hspa1a, Hspa1b, Hspb1, Htr1a,
Htr1f, Idi1, Ier2, Igfbp2, Igfbp3, Igsf21, Ipcef1, Irs4, Irx1, Irx2, Islr, Itga8, Jmjd4, Jun, Junb, Kcnc2, Kcnf1, Kcng4, Kcnj3, Kcnt2, Khdrbs3, Klf2, Klra3, Lcat, Ldb2,
Lemd1, Lingo1, Lmo1, LOC100502777, LOC100505208, LOC553090, LOC665506, Lratd2, Ltbp2, Ly6h, Lypd1, Lypd6b, Magel2, Mal2, Mcf2, Mei4, Mex3b, Mex3d, Mgat4c, Mkx, Mrgprh, Ncald, Necab1, Necab3, Neurod1,
Neurod6, Ninl, Nnat, Arc, Npas4, Nptx1, Nr2f1, Nr4a1, Nr4a2, Nrn1, Nts, Ntsr1, Nudt21, Nwd2, Nxph3, Oip5, Olfm1, Olfm2, Olfm3, Otof, Pcdh19, Pcdh20, Pcdh8, Pcp2, Pde1a,
Pde5a, Phf21b, Plcxd2, Plcxd3, Ccn3, Pnoc, Ppfia3, Ppm1e, Prdm8, Prss12, Ptger2, Ptges3l, Pth2r, Ptpn3, Rab27b, Ramp3, Rasl10a, Rassf5, Rbm11, Resp18, Cck, Ripply2, Rnd1, Rnd3, Rprm,
Rras2, Rspo2, Rtn4rl2, Satb1, Satb2, Serinc2, Sertm1, Shisa6, Slc17a6, Slc17a7, Slc1a6, Slc24a3, Slc25a18, Slc2a6, Slc60a1, Slitrk1, Smc2os, Smim45, Sobp, Sox11, Spink10, Spon1, Srpx2, Sstr1, St6gal2,
Stbd1, Stmn1, Stmn2, Stx1a, Sun5, Syt13, Tac2, Tafa1, Tbr1, Tcfl5, Thbd, Thbs4, Tmem132d, Tmem151b, Tmem163, Tmem178, Tmem74, Tnr, Tpsg1, Trhde, Trhr, Ttc9b, Tuba8, Tubb2a, Ube2t,
Unc5d, Vip, Vsnl1, Vwc2l, Vxn, Zcchc10, Zfp146, Zyx

Set: Mouse striatum 6 months vs 21 months GDS4153 aging:78
Study: GDS4153
